Set: crizotinib_NCI-H596
Species: Homo sapiens
Database: Harmonizome dataset Tahoe Therapeutics Tahoe 100M Perturbation Atlas
Description: crizotinib perturbation in NCI-H596 cell line (Tahoe Therapeutics)
Set type: drug perturbation
Association: gene-drug perturbation associations by differential expression of gene following drug perturbation
Measurement: gene expression by RNA-seq

Increased expression (57):
GOLGA4, TRIO, AKAP12, GBE1, SBF2, OGA, PRRC2C, FMNL2, ENO1, FNDC3B, RPS8, DST, TMSB10, TTC3, DLG1, FHIP1A, PABPC1, TPT1, HELZ, EXT1, PGK1, NKTR, ROBO2, MGAT5, MACF1,
DSCAM, FXR1, RPLP1, WAC, ERRFI1, BBX, RUNX1, GLS2, TBC1D22A, NF1, VCL, RPS3, MKLN1, ZNF292, MED13, ARHGAP32, EZR, HSP90AA1, RPS6, ASPH, GCLC, TBL1XR1, CTNNB1, SPAG9, ATXN1,
ELL2, EIF1, RAD51B, NAMPT, RPL23, SLC2A3, ERO1A

Decreased expression (47):
PDE4D GAPDH FNDC3A PDE10A CD55 PTMA PSD3 NKD1 RORA UBC FN1 HSPA5 PITPNC1 LAMA4 CCNI GPC6 ACTN4 EGFR PTPRM NFAT5 EFNA5 ANXA2 RLF NUP58 HNRNPA2B1
SETD5 CDH13 NHSL1 HSP90B1 ASH1L LDHA RTN4 MAML2 NDRG1 ROBO1 SMYD3 RPS27A MYO1E VIM IMMP2L HSP90AB1 PTPN12 PARD3 SND1 PRKCA PKM ZBTB20
